Organism: Homo sapiens
Source: Harmonizome dataset Carcinogenome Chemical Perturbation Carcinogenicity Signatures
Set type: small molecule perturbation
Association: gene-small molecule perturbation associations by differential expression of gene following small molecule perturbation
Measurement: gene expression by L1000 assay

Increased expression (11):
SSBP2, NOL3, TATDN2, GATA2, SATB1, DCUN1D4, IKBKB, VAT1, NR1H4, FAH, GRWD1

Decreased expression (8):
TUBB6, S100P, TEX10, DHRS7, KIF20A, ANXA5, TM9SF3, ALDH1A3

Gene list: CRCGN015_HEPG2_48H:C02
tryptamine 33.33 um perturbation at 48 h in HEPG2 (Carcinogenome)
